Set: CPC006 NCIH596 6H-16-hydroxytriptolide-0.08
Species: Homo sapiens
Database: Enrichr library LINCS L1000 Chem Pert
Set type: genes differentially expressed after treatment with a drug or compound
Resource: https://clue.io/

Up-regulated or higher (82):
ACOX1, ADSL, AHCYL2, AKAP13, AMPD1, APOBEC3A, APOE, ARL6IP4, ASAP3, ATP2B1, B9D2, BIN3, BTBD3, CAPN9, CCDC81, CCDC91, CCHCR1, CD163, CDC14A, CDC14B, CGA, COX5A, CPNE6, CSNK1G2, CST6,
CSTA, DNAJC6, DNASE1L2, DPT, DRD1, DTNA, ENPP1, ERBB3, F7, FERMT2, FRS2, GGCX, GOLGA1, GPRASP3, GRIP2, GYG2, HACD3, HAVCR1, HNRNPA3, HSPA1L, HTR2C, HTR3A, IER3IP1, IFNGR1, IGHM,
IL22RA1, IMP4, IPPK, JUN, KAZALD1, KCNA2, KLHL20, KLHL27, KRIT1, LINC03124, MTMR7, NAV2, NOX1, NUP188, OPRM1, OR7C1, PMS2P5, PPFIBP1, PPIG, PPP4C, PSG3, PTGDR, PTPRO, RREB1, SFRP1,
SSBP2, TCF12, TEDC2, TG, TMEM144, TMEM259, ZKSCAN4

Down-regulated or lower (91):
- AASS (aminoadipate-semialdehyde synthase)
- ABCC6 (ATP binding cassette subfamily C member 6)
- ABHD2 (abhydrolase domain containing 2, acylglycerol lipase)
- ACAP1 (ArfGAP with coiled-coil, ankyrin repeat and PH domains 1)
- ACO2 (aconitase 2)
- ADH5 (alcohol dehydrogenase 5 (class III), chi polypeptide)
- ADM (adrenomedullin)
- ANKRD10 (ankyrin repeat domain 10)
- AOAH (acyloxyacyl hydrolase)
- AP3S2 (adaptor related protein complex 3 subunit sigma 2)
- APEH (acylaminoacyl-peptide hydrolase)
- APOB (apolipoprotein B)
- APOE (apolipoprotein E)
- ARID5B (AT-rich interaction domain 5B)
- ARL6IP1 (ARL6 interacting reticulophagy regulator 1)
- ASGR2 (asialoglycoprotein receptor 2)
- ASIC2 (acid sensing ion channel subunit 2)
- ATP5MJ (ATP synthase membrane subunit j)
- AURKA (aurora kinase A)
- BAD (BCL2 associated agonist of cell death)
- BCL2 (BCL2 apoptosis regulator)
- BLK (BLK proto-oncogene, Src family tyrosine kinase)
- BMP7 (bone morphogenetic protein 7)
- BOP1 (BOP1 ribosomal biogenesis factor)
- BRCA2 (BRCA2 DNA repair associated)
- BRD3OS (BRD3 opposite strand)
- C14orf93 (chromosome 14 open reading frame 93)
- C5 (complement C5)
- CACNA1I (calcium voltage-gated channel subunit alpha1 I)
- CAPRIN1 (cell cycle associated protein 1)
- CCL18 (C-C motif chemokine ligand 18)
- CGGBP1 (CGG triplet repeat binding protein 1)
- CNPY2 (canopy FGF signaling regulator 2)
- COL8A1 (collagen type VIII alpha 1 chain)
- CORO1A (coronin 1A)
- CPM (carboxypeptidase M)
- CRYGB (crystallin gamma B)
- CRYGC (crystallin gamma C)
- CSTF2T (cleavage stimulation factor subunit 2 tau variant)
- CTRL (chymotrypsin like)
- DEGS1 (delta 4-desaturase, sphingolipid 1)
- DIAPH2-AS1 (DIAPH2 antisense RNA 1)
- DICER1 (dicer 1, ribonuclease III)
- DLAT (dihydrolipoamide S-acetyltransferase)
- DMAC2L (distal membrane arm assembly component 2 like)
- DOK5 (docking protein 5)
- DPYSL3 (dihydropyrimidinase like 3)
- EGFR (epidermal growth factor receptor)
- ERAP1 (endoplasmic reticulum aminopeptidase 1)
- EYA2 (EYA transcriptional coactivator and phosphatase 2)
- FBXL6 (F-box and leucine rich repeat protein 6)
- FUT3 (fucosyltransferase 3 (Lewis blood group))
- GATA3 (GATA binding protein 3)
- GCAT (glycine C-acetyltransferase)
- GNG11 (G protein subunit gamma 11)
- GUCA1A (guanylate cyclase activator 1A)
- GZMB (granzyme B)
- HAND2 (heart and neural crest derivatives expressed 2)
- HHEX (hematopoietically expressed homeobox)
- HLA-C (major histocompatibility complex, class I, C)
- HSPH1 (heat shock protein family H (Hsp110) member 1)
- HTATSF1 (HIV-1 Tat specific factor 1)
- IGHM (immunoglobulin heavy constant mu)
- IPO13 (importin 13)
- ITCH (itchy E3 ubiquitin protein ligase)
- JMJD6 (jumonji domain containing 6, arginine demethylase and lysine hydroxylase)
- KCNS3 (potassium voltage-gated channel modifier subfamily S member 3)
- KLHL21 (kelch like family member 21)
- LOC1720
- LRRC15 (leucine rich repeat containing 15)
- MELK (maternal embryonic leucine zipper kinase)
- NFYA (nuclear transcription factor Y subunit alpha)
- NTRK2 (neurotrophic receptor tyrosine kinase 2)
- NUS1P3 (NUS1 pseudogene 3)
- OGFOD1 (2-oxoglutarate and iron dependent oxygenase domain containing 1)
- PFKL (phosphofructokinase, liver type)
- PHKB (phosphorylase kinase regulatory subunit beta)
- PPIL2 (peptidylprolyl isomerase like 2)
- PPP2R5B (protein phosphatase 2 regulatory subunit B'beta)
- PSMD2 (proteasome 26S subunit ubiquitin receptor, non-ATPase 2)
- PTK2B (protein tyrosine kinase 2 beta)
- RAB11FIP2 (RAB11 family interacting protein 2)
- RECK (reversion inducing cysteine rich protein with kazal motifs)
- RFX5 (regulatory factor X5)
- RGS10 (regulator of G protein signaling 10)
- SH3BP5 (SH3 domain binding protein 5)
- SLC30A3 (solute carrier family 30 member 3)
- SMNDC1 (survival motor neuron domain containing 1)
- SQOR (sulfide quinone oxidoreductase)
- USP14 (ubiquitin specific peptidase 14)
- ZNF586 (zinc finger protein 586)
